AD-14-QD12_0.1uM
Homo sapiens, Harmonizome dataset NIBR DRUG-seq U2OS MoA Box Gene Expression Profiles

Dose=0.1uM, 5-[1-Fluoro-3-hydroxy-7-(4-hydroxy-4-methylpentyl)naphthalen-2-yl]-1,1-dioxo-1,2,5-thiadiazolidin-3-one, Protein tyrosine phosphatase-1B inhibitor;T-cell protein tyrosine phosphatase inhibitor targeting PTPN1, PTPN2 (Novartis, 17747481)

Link: https://pubchem.ncbi.nlm.nih.gov/compound/17747481
Set type: drug perturbation
Association: gene-drug perturbation associations by differential expression of gene following drug perturbation
Measurement: gene expression by RNA-seq

Increased expression (19):
- SNRPD2 (small nuclear ribonucleoprotein D2 polypeptide)
- KRT23 (keratin 23)
- GLS2 (glutaminase 2)
- MYL2 (myosin light chain 2)
- UBA52 (ubiquitin A-52 residue ribosomal protein fusion product 1)
- PASD1 (PAS domain containing repressor 1)
- RPS18 (ribosomal protein S18)
- TRMT112 (tRNA methyltransferase activator subunit 11-2)
- C19orf33 (chromosome 19 open reading frame 33)
- KRT18 (keratin 18)
- MYL6B (myosin light chain 6B)
- TNNT1 (troponin T1, slow skeletal type)
- CMTM6 (CKLF like MARVEL transmembrane domain containing 6)
- DAD1 (defender against cell death 1)
- LAS1L (LAS1 like ribosome biogenesis factor)
- RPLP0 (ribosomal protein lateral stalk subunit P0)
- PAXX (PAXX non-homologous end joining factor)
- RPL37A (ribosomal protein L37a)
- NAA10 (N-alpha-acetyltransferase 10, NatA catalytic subunit)

Decreased expression (2):
- MAX (MYC associated transcriptional regulator X)
- CC2D1B (coiled-coil and C2 domain containing 1B)
